# AVL-292

Organism: Homo sapiens
Source: Enrichr library LINCS L1000 Chem Pert Consensus Sigs
Set type: genes differentially expressed after treatment with a drug or compound
Resource: https://maayanlab.cloud/sigcom-lincs/#/Download

Up-regulated or higher (240):
ABAT, ADA, ADAMTS5, ADARB1, ADCY1, ADCY9, ADIPOR2, ADNP, ADRA2A, AKAP9, AKR7A2, ALDH18A1, ANGPTL2, ANK2, ANKRD10, ANKRD11, ARG2, ASAH1, ASNS, ASPH, ASPN, ASS1, ASXL2, ATF4, ATF5,
ATMIN, ATP13A1, ATP9A, ATRX, AUH, AVL9, BCL11A, BLNK, BTBD3, C1S, C2CD5, CBLB, CBS, CCL8, CCNB1, CCNG2, CD320, CDC16, CDKN1B, CELSR1, CHAC1, CHST2, COL11A1, COL5A2, COL9A3,
COLEC12, CPE, CPS1, CTH, CTSA, CTSK, CUL1, CXCL9, CYFIP2, DAAM2, DAB2, DCK, DCLK1, DCN, DDR2, DDX17, DDX3X, DMXL1, DNAJA3, DNAJC12, EHD3, EIF4G3, ENTPD4, EPB41L3, ERMP1,
FAM117A, FAM13B, FAP, FBLN1, FIS1, FKBP11, FMOD, FOCAD, FUT1, GAS1, GPER1, GPNMB, GREM1, GRIA2, GRSF1, HACD2, HERC1, HMGN3, HNRNPA1, HOXB2, HSD17B2, HSD17B4, HSPA9, INHBE, ISCU,
JCHAIN, KANK1, KAT2B, KDELR3, KEAP1, KIF1B, KIF20A, KMT5B, LAMP5, LARP1, LOX, LRRC8D, LUC7L3, LUM, LXN, MAF, MAN1A2, MAP1A, MAP7, MBTPS1, MET, MFAP4, MFAP5, MID1IP1, MRPS30,
MXRA5, MYC, MYO1D, NAV3, NBPF10, NCOA2, NCOA3, NID2, NNT, NOTCH2, NOTCH2NLA, NPY1R, NRIP1, NSF, NUPR1, OGT, P4HTM, PAFAH1B1, PANK3, PAPOLA, PCK2, PCMTD2, PCOLCE, PDE10A, PDGFA,
PDGFRL, PHACTR2, PHGDH, PJA1, PLXNC1, PNISR, PNN, PNOC, POSTN, PPP3CA, PRDX2, PRKCZ, PSAT1, PSIP1, PTGIS, PURA, PWP1, PYCR1, RAB8A, RABAC1, RABEP2, RBM34, RBM6, REPIN1, RETREG2,
RFX5, RHOBTB3, RPS4Y1, RUFY3, SCAF4, SEPHS2, SERPING1, SH3BP4, SHMT2, SIAH1, SIDT2, SLC1A4, SLC20A1, SLC30A1, SLC35E2B, SLC38A1, SLC39A14, SLC39A6, SLC7A1, SLC7A5, SLC7A8, SPG11, SPG21, SPP1, SRSF5,
ST6GAL1, STAP1, STAU2, STC2, STX7, SUCLG2, SVEP1, SYNRG, TBC1D16, TBC1D5, TCEA1, TCN1, TCTA, TFF1, TFF3, THBS2, TIPARP, TMEM126B, TMT1A, TOP2B, TPD52, TPP1, TRAF3, TRIB3, TRIM37,
TRRAP, TSPAN13, UGT2B17, USO1, USP48, VPS13C, WDR6, WNK1, XBP1, XPO7, XPOT, XYLT1, ZBED5, ZC3H11A, ZZEF1

Down-regulated or lower (247):
ACOT9, ACTA1, ACTN1, ADORA2B, AIF1, AK4, ALCAM, ALDH1A2, ANO1, ANXA1, ANXA6, AQP9, AREG, ARHGAP26, ARRB2, ATF3, AZGP1, AZIN1, BAG3, BANF1, BAX, BCL10, BCL2A1, BCL3, BHLHE41,
C5AR1, CAPZB, CAV1, CAV2, CCL20, CCL5, CCN1, CD52, CD59, CD74, CD9, CDC42, CDC42EP3, CDC42EP4, CDH3, CES1, CFLAR, CHFR, CLIC1, CPM, CRABP1, CRK, CRYBG1, CSTA, CX3CL1,
CXCL5, CXCL8, CYP4B1, DEFB1, DGKZ, DIRAS3, DKK1, DKK3, DLK1, DLST, DNAJB6, DRC9, DUSP8, ECHDC2, EDN1, EIF5A, ELF3, ENC1, EPCAM, EREG, F2R, F2RL1, FABP7, FAM171A1, FCN1,
FERMT2, FGFR3, FILIP1L, FLNA, FOS, FOSL1, FOSL2, FSCN1, FXYD6, GABRP, GADD45B, GALNT6, GATA2, GEM, GNG5, GUK1, GYPC, HACD1, HAT1, HCK, HERC5, HLA-DQA1, HLF, HOPX, HPGD,
HSPA6, HSPB1, ID2, ID3, IDH2, IER3, IER5, IL2RG, IL32, IL7R, JPT1, JUN, JUNB, KDM3A, KLF6, KLF7, KLK10, KRT13, KRT14, KRT15, KRT19, KRT23, KRT5, KRT6A, KRT81,
LAMC2, LAPTM4B, LAPTM5, LDB3, LGALS1, LGALS9, LILRA2, LST1, LTF, LY6D, MAGT1, MAL, MARCKS, MB, MLF1, MMP10, MMP7, MPO, MSMO1, MT1H, MT1HL1, MYBPC1, NCF2, NEBL, NENF,
NFKBIA, NKG7, NMI, NMU, NR4A1, NRGN, NT5E, OGFOD1, OLFM4, PACSIN3, PADI2, PEG3, PFKFB3, PGAM1, PHLDA1, PLAUR, PLBD1, PLIN3, PLN, POLE3, PRG2, PRKACA, PRKCQ, PRMT1, PRPF4,
PRR7, PRRG4, PRSS21, PTK7, PTPN6, RAB27A, RAB5C, RAD23B, RAMP1, RBP1, REL, RELB, RFC2, RGS2, RHOB, RHOC, RIOK3, RNF167, RRAD, S100A12, S100A2, S100A7, S100A8, S100A9, SAT1,
SCML1, SDC4, SELENOW, SERPINA1, SERPINA3, SERPINB6, SFN, SLC22A4, SLC2A3, SLC47A1, SLC5A6, SLC75A1, SMARCD2, SPRR1B, SPRR3, SRC, SRGN, STAR, SVIL, TACSTD2, TAGLN2, TARBP1, TARP, TCEAL9, TFPI2,
TGFA, THBS1, TNFAIP3, TNFSF10, TNNC1, TPM4, TREM1, TRIP10, TSPYL5, TUBA1A, TUBA4A, TUBB2A, TUBB6, USP14, VASP, VCAN, WWTR1, ZFP36L1, ZNF274, ZNF331, ZNF430, ZYX
